Gene set: BE-45-UU35_10uM
Species: Homo sapiens
Database: Harmonizome dataset NIBR DRUG-seq U2OS MoA Box Gene Expression Profiles
Description: Dose=10uM, N-(2-aminoethyl)isoquinoline-5-sulfonamide, Inhibitors of Signal Transduction Pathways;cAMP-Dependent Protein Kinase (PKA) Inhibitors targeting PRKACA (Novartis, 3544)
Link: https://pubchem.ncbi.nlm.nih.gov/compound/3544
Set type: drug perturbation
Association: gene-drug perturbation associations by differential expression of gene following drug perturbation
Measurement: gene expression by RNA-seq

Increased expression (70):
- RPL36 (ribosomal protein L36)
- NNMT (nicotinamide N-methyltransferase)
- COX8A (cytochrome c oxidase subunit 8A)
- DDTL (D-dopachrome tautomerase like)
- RPL18 (ribosomal protein L18)
- RPS15 (ribosomal protein S15)
- RPL37A (ribosomal protein L37a)
- MYL6 (myosin light chain 6)
- MRPL40 (mitochondrial ribosomal protein L40)
- RPS5 (ribosomal protein S5)
- COX6B1 (cytochrome c oxidase subunit 6B1)
- NDUFA9 (NADH:ubiquinone oxidoreductase subunit A9)
- NDUFC2 (NADH:ubiquinone oxidoreductase subunit C2)
- CD59 (CD59 molecule (CD59 blood group))
- RPLP2 (ribosomal protein lateral stalk subunit P2)
- ATOX1 (antioxidant 1 copper chaperone)
- RPS10 (ribosomal protein S10)
- FAU (FAU ubiquitin like and ribosomal protein S30 fusion)
- SNRPB (small nuclear ribonucleoprotein polypeptides B and B1)
- MYH7 (myosin heavy chain 7)
- PPIAP39 (peptidylprolyl isomerase A pseudogene 39)
- NDUFA13 (NADH:ubiquinone oxidoreductase subunit A13)
- SNRPD2 (small nuclear ribonucleoprotein D2 polypeptide)
- MRPL41 (mitochondrial ribosomal protein L41)
- RPS21 (ribosomal protein S21)
- BUD31 (BUD31 spliceosome associated protein)
- ECI1 (enoyl-CoA delta isomerase 1)
- CCT7 (chaperonin containing TCP1 subunit 7)
- COX6A1 (cytochrome c oxidase subunit 6A1)
- HSD17B10 (hydroxysteroid 17-beta dehydrogenase 10)
- FES (FES proto-oncogene, tyrosine kinase)
- RPL34 (ribosomal protein L34)
- GSTP1 (glutathione S-transferase pi 1)
- NME1 (NME/NM23 nucleoside diphosphate kinase 1)
- ZNHIT1 (zinc finger HIT-type containing 1)
- C11orf24 (chromosome 11 open reading frame 24)
- UBA52 (ubiquitin A-52 residue ribosomal protein fusion product 1)
- ELOB (elongin B)
- ATP5F1E (ATP synthase F1 subunit epsilon)
- SNX8 (sorting nexin 8)
- TFDP1 (transcription factor Dp-1)
- UQCR10 (ubiquinol-cytochrome c reductase, complex III subunit X)
- DMAC1 (distal membrane arm assembly component 1)
- TMEM258 (transmembrane protein 258)
- EIF5AL1 (eukaryotic translation initiation factor 5A like 1)
- NDUFA3 (NADH:ubiquinone oxidoreductase subunit A3)
- UBB (ubiquitin B)
- UQCR11 (ubiquinol-cytochrome c reductase, complex III subunit XI)
- RPLP1 (ribosomal protein lateral stalk subunit P1)
- IFITM3 (interferon induced transmembrane protein 3)
- ATP5MF (ATP synthase membrane subunit f)
- NDUFA2 (NADH:ubiquinone oxidoreductase subunit A2)
- BOLA2B (bolA family member 2B)
- C12orf57 (chromosome 12 open reading frame 57)
- PSMB6 (proteasome 20S subunit beta 6)
- NDUFA11 (NADH:ubiquinone oxidoreductase subunit A11)
- TBCB (tubulin folding cofactor B)
- MICOS13 (mitochondrial contact site and cristae organizing system subunit 13)
- TIMP1 (TIMP metallopeptidase inhibitor 1)
- RPS26 (ribosomal protein S26)
- ROMO1 (reactive oxygen species modulator 1)
- SF3B6 (splicing factor 3b subunit 6)
- LAMTOR4 (late endosomal/lysosomal adaptor, MAPK and MTOR activator 4)
- UBC (ubiquitin C)
- RPL27 (ribosomal protein L27)
- RPS15A (ribosomal protein S15a)
- RPL35 (ribosomal protein L35)
- VPS28 (VPS28 subunit of ESCRT-I)
- GSDMD (gasdermin D)
- TMSB10 (thymosin beta 10)

Decreased expression (19):
- RRM2 (ribonucleotide reductase regulatory subunit M2)
- HRNR (hornerin)
- C2orf42 (chromosome 2 open reading frame 42)
- HOXC13 (homeobox C13)
- TBC1D13 (TBC1 domain family member 13)
- TCFL5 (transcription factor like 5)
- MEPCE (methylphosphate capping enzyme)
- OTUD3 (OTU deubiquitinase 3)
- HLA-B (major histocompatibility complex, class I, B)
- USP11 (ubiquitin specific peptidase 11)
- EPDR1 (ependymin related 1)
- COL1A1 (collagen type I alpha 1 chain)
- ACO1 (aconitase 1)
- SPARC (secreted protein acidic and cysteine rich)
- TBC1D2 (TBC1 domain family member 2)
- CMTM3 (CKLF like MARVEL transmembrane domain containing 3)
- WASHC2A (WASH complex subunit 2A)
- ATP6V0C (ATPase H+ transporting V0 subunit c)
- AHNAK2 (AHNAK nucleoprotein 2)
